Gene list: LMO1
Species: Homo sapiens
Database: Harmonizome dataset LINCS L1000 CMAP CRISPR Knockout Consensus Signatures
Description: LIM domain only 1 (rhombotin 1). This locus encodes a transcriptional regulator that contains two cysteine-rich LIM domains but lacks a DNA-binding domain. LIM domains may play a role in protein interactions; thus the encoded protein may regulate transcription by competitively binding to specific DNA-binding transcription factors. Alterations at this locus have been associated with acute lymphoblastic T-cell leukemia. Chromosomal rearrangements have been observed between this locus and at least two loci, the delta subunit of the T-cell antigen receptor gene and the LIM domain binding 1 gene. Alternatively spliced transcript variants have been described. [provided by RefSeq, Jul 2012] (NCBI Entrez Gene Database, 4004)
Link: https://ncbi.nlm.nih.gov/gene/4004
Set type: gene perturbation
Association: gene-gene associations by differential expression of gene A following perturbation of gene B
Measurement: gene expression by L1000 assay

Increased expression (249):
RPS4Y1, CXCL14, DNAJA3, GNAS, FABP4, TIMP3, TFPI, KDM5D, FHL1, MTUS1, MBD1, ADH1B, EIF1AY, LMO2, TCIM, MGP, ACKR3, ATF3, LIMCH1, IFI44L, HEY1, HOPX, SLC39A14, CADM1, EDN3,
SPARC, DDX3Y, RGCC, IL6ST, DKK1, LCP1, MT2A, ABCA8, CD99, FABP7, DMD, A2M, ASAP1, RBMS1, FN1, C3, ISG15, NRN1, HPGD, ABLIM1, HSPB8, LMO3, HSD17B2, DYNLL1, IL13RA2,
RNF128, GPC3, PLIN2, PROM1, PTGS2, ADGRF5, CXADR, BST2, PTK2, NID1, MYBPC1, SORBS1, MAGEA3, CPE, RGS1, KLF4, EGR2, TGFBR2, IFI27, IFIT1, PRKD3, IFI44, SDC2, ANOS1, TGFBR3,
PHLDA1, HMBOX1, CFI, GPX3, L1CAM, PLS3, SCD5, WIF1, AKAP12, RGS5, MX2, F2R, CD93, MT1E, HACD3, MOXD1, CLEC2B, PRNP, LGALS13, ITIH5, OPHN1, CEACAM1, HBB, UGT2B28, AGT,
GDF15, ALB, KLF6, DHRS2, HLA-B, IFI16, MIR22HG, IVNS1ABP, SPARCL1, CA2, DDX21, RHOBTB3, APOA1, GIMAP6, NHS, BEX1, PTGER4, MAB21L2, PDE4B, JAM2, EMP1, HPD, MT1H, TM4SF1, NPM1,
AQP1, FBLN5, MAP3K7CL, MPZL2, FZD6, CPB2, MAOB, BTG3, MT1G, FABP1, BEX3, SERPINA5, PSMA7, RNASET2, EPAS1, YIPF5, FGF13, PAH, EDNRB, TNFRSF10B, FLT1, GPR171, THBD, PLP1, SERPINA3,
HHEX, ARID4A, RNFT1, MS4A4A, NES, EMP2, PDZD2, SLC2A10, ITIH2, TACSTD2, LRRFIP1, SOX11, ODAM, GOLGA8A, FOSB, C4BPA, PCSK6, MFAP5, RASSF2, ZNF281, MT1HL1, SMARCA1, LRP4, ADH1C, FSTL1,
SF3B1, APOC2, ASPH, TUBB2B, CALCRL, CAVIN2, NEDD9, MAN2A1, STOM, DCHS1, EFNA1, CXCL12, RBM5, F3, CSRP2, KLF9, PLEKHA1, CPVL, RET, GIMAP4, LYVE1, WWTR1, EFEMP1, MX1, JPT1,
CAV1, PRELID3B, TENT5A, APOB, SETD5, TYRP1, ABCB1, RDX, SERPIND1, SNX10, GRAMD2B, CXCL8, PLA2G2A, BCAR3, USP13, HSP90AA1, PTPRM, SYNM, IRF8, HYAL1, APOA2, C4BPB, ELOVL2, LPP, ORM1,
SPINK5, RFTN1, RPL10, CCNG1, PIGP, PDZK1, ADAMTS5, OLFM1, ELL2, MCL1, AOX1, SLC35G2, B2M, CLCA4, RTN2, PNN, GCH1, CDH5, MSX1, CDH2, MT1F, HSD17B6, SAMD4A, BTBD3

Decreased expression (249):
XIC WDR7 SSBP2 CYP1B1 PRPF4 LCN2 SMC1A CD9 TPSAB1 STEAP1 CHAC1 ALDH2 CA12 OLFM4 DEPTOR JCHAIN BIK NTS MMP9 TIMM22 NEFH MZB1 POU2AF1 NID2 SFRP4
MAP7 MMP1 WASHC4 CTBP2 HLA-DQA1 CYBB COMP KLK11 CDH3 WT1 MYB ALOX5 NARS1 PTK2B XK LRRC15 SPINT2 AZU1 CLEC11A CD79A ATP2A3 IGLL1 CD38 CLGN TCN1
GLOD4 SLC44A4 SRD5A1 HTRA1 LOXL1 STK26 CPA3 BASP1 CRYM AOC1 PRKAR2B EFNB2 GALNT3 GAS6 LTF DDAH1 GALC MAP3K5 VTCN1 NAV3 NEO1 NBL1 TMEM106B ELF3 ARHGAP22
NFE2 VPREB3 CTSZ SERPINE2 MGAM AGR2 CST7 RTN3 ZNF423 CNOT4 PDZK1IP1 TARP CALB1 PF4 VEGFA EML3 AUTS2 ESR1 IGFBP2 SLC7A8 GALNT1 TXNL1 PCP4 P4HTM BLNK
ISYNA1 PRKCI BPGM ELANE MOK KRAS SRC ABCC4 KLK10 LTBP2 MINK1 CCDC92 IQSEC1 PLBD1 EREG MSMB TMC5 NKX3-1 COL6A3 SIGLEC15 PAK1 VPS4B MAGED1 MMP12 DGKZ
TSPO SRPK2 DEGS1 TENT5C PYCARD SERINC5 SYNE1 EFHD2 ENC1 GRK2 TFF3 FXYD2 ZSCAN18 SMG7 STK38 RRAGA MUC16 FIS1 ACP3 KRT14 MUC5B OSBPL8 PFKM SLC3A1 IPO13
HBD TOB1 S100A12 MAPKBP1 PPP3CA IRF4 GSTP1 FCN1 NOTCH3 CXCL3 GARS1 MICAL2 ARHGAP26 SPON1 HOXB2 TNFRSF17 MLPH BTK KLK2 C2CD2 AP5M1 PSPH ASNS S100A6 FOXJ1
BANK1 LYN COL6A2 CYP27B1 SIRT3 BCL2L1 COCH LDOC1 DEFA4 RAB8A SERPINB3 KLK3 BSPRY QPCT COL16A1 CFP SCGB2A1 TFF1 MAZ FECH CAMP TXNIP NME5 MMP10 PDIA4
MINPP1 ZBTB18 POLE3 AEBP1 HOXC6 BHLHE41 ZNF329 SC5D NRXN2 AGO3 RGS3 FAT2 TYMP CYFIP2 KLK7 NR0B1 ALAS2 IL2RG PRG2 SGMS1 INA SCO2 MRPL12 GAPDH ITGB4
ZNF532 XYLT1 CD81 G0S2 ACAN PAK1IP1 INHBA RNF19B H2BC5 SMAD7 CD79B HBQ1 FAM117A HOXB6 ATP9B COL1A2 LTBP1 BAHCC1 BTG1 COPG1 TFPI2 ITGA8 TRAPPC6A UBE2M
